Organism: Mus musculus
Source: Enrichr library Microbe Perturbations from GEO
Set type: genes differentially expressed after infection
Resource: http://www.ncbi.nlm.nih.gov/geo/

Up-regulated or higher (350):
Psme2, Bgn, Lyz2, Gm12508, Sdcbp, Col3a1, Irf8, C1s1, Alas2, Ccl2, Gm19579, Samhd1, Ccl5, Rpl7, Gbp8, Arhgdib, C1qa, Npc2, Rsad2, Coro1a, Shisa5, Gm5526, H2-T22, Ms4a6c, Psmb9,
Rpl27a, Fgl2, Rps27a, Eef1a1, Rpl36a, B2m, Rpl28, LOC100044627, H2-D1, Sqstm1, Cd74, Ctsc, S100a10, Gbp7, Ctss, BC094435, Mpeg1, Gm10268, Prr13, Parp3, Fcgr3, Lsp1, Cstb, Gbp3, Tmsb10,
Prkar1a, Hspa5, Parp12, Akr1a1, Xdh, Slamf9, Ms4a6b, Cd52, Rpl6, Eif4e3, Aif1, Nfkbia, Tspo, Myh9, Capza1, Lgals3bp, Ifi27l2a, Ccl8, Rap1b, Mt2, Rps15a, Cd274, Ubc, Gm10269, Mndal,
Emp1, Gzma, Rpl18, Ptprc, Atp1b3, M6pr, Gbp6, Pltp, Ankrd1, Rps11, Gns, Gnai2, Parp14, Ifih1, Rac2, H2az1, Alox5ap, Pnp, Rps7, H1f2, Icam1, Rpl26, Rpl19, Rps3a1, Rps6-ps4,
LOC630855, Sparc, Pfn1, Tmem176b, Ms4a4d, Eif3f, Rps12, Clta, H2ac23, Sat1, Lcp1, C4b, Serpina3g, Fcer1g, Fcgr4, Ly86, H2-Q7, Pira1, Rpl4, Btg1, Trav9d-3, Cyrib, Lilrb4a, Msn, Atp6v0c,
Snca, Lyz1, Eno1b, Psma7, Pomp, Actb, Tmbim6, Gbp2, Clic4, Rpl17-ps10, Nmi, Ppp1r18, S100a6, Cyfip1, Actg1, Psma2, Fau, Cyba, Rpl13, H2-DMb1, Tgfbi, Ifit3, Cfl1, Lgals9, Tapbp,
Lck, Sec61g, Parp9, Selenow, Rpl13a, Calm1, Rps5, Wars1, Psme1, Timp1, Ctsl, Rpl10, Akr1b1, Vcam1, Txn1, AU020206, Ucp2, H2-Eb1, Slfn2, Ppa1, Arpc3, Rpl38, Tyrobp, H2-Q6, Ctsb,
Neat1, Basp1, Rack1, H2-Aa, Usp18, Ifi211, Arhgdia, Lgmn, Tgtp1, Gm12191, C1qb, Gpx1, Tpm4, Irf1, Rpl35, Eef1b2, Cndp2, Itgb2, Rnaset2a, Lgals3, Gm5805, Ly6a, Cxcl10, H2-T23, Rpl3,
Ubb-ps, Isg15, Tagln2, Hexa, Irgm2, Csf1r, Ms4a7, H2-Ab1, Gimap4, Gm6788, Rps20, Tmsb4x, Stat1, P4hb, Tuba1b, Litaf, Sh3bgrl3, Il2rg, Rpl37rt, Srgn, Gzmb, Bst2, Clic1, Mif, C1ra,
Rps23, Rtn4, Limd2, Mbnl1, Hck, 3930401B19Rik, S100a11, AW112010, Hspa8, Serping1, Ftl1, Igtp, Psmb10, Rpl17-ps9, Ifit2, Snx17, Myh7, Selplg, LOC381765, Ppia, Crip1, Ms4a4b, Efhd2, Ifitm3, Rps16-ps2,
Col1a2, Rps26, Zbp1, Actr2, Tmem140, Iigp1, Rpl35a, Mrpl27, LOC100503055, Asah1, Thy1, Psmc2, Ptma, Gm12185, F2r, Irf7, Rtp4, Ppib, Rpl34, BC023105, Tuba1a, Ch25h, Rpl27, C2, Plac8,
Psmb8, Cd72, Myl6, Tnfaip2, Rps10, Cdc42, Ccrl2, Ddit3, Arpc5, H3f3b, Saa3, Pdia3, Bpgm, S100a4, H2-K1, Pcna, Ctsh, Tubb5, Cxcl9, Dync1h1, Nkg7, Arpc2, Ly6c1, Oasl2, Rps18-ps6,
Irgm1, Anxa1, Ifitm2, Erdr1x, LOC100504949, Tent5c, C1qc, Pabpc1, Ccl7, H2-DMa, Psma5, Laptm5, Ptx3, Oas1a, Cav1, Plaat3, Cd53, Tgm2, Vim, Capg, Ifit1, Eef2, Grn, Ifi205, Saraf,
Ubd, C3, Rpl7a, Isg20, Arpc1b, Rps3, Idnk, Tpm3, Cnn2, Eif5a, LOC100503721, Ctsz, Rpl12, Rps8, GM20253, Ifi30, Rbm3, Ifi47, Fstl1, Actr3, Fxyd5, Cst3, Psma3, Tap2, Lgals1

Down-regulated or lower (250):
Aco2, Cox7a1, Atp5mc1, Usp2, Ak1, Nudt8, Cpt1b, Acaa2, Fhl2, Dld, Hibadh, Cox6c, Hopx, Ndufb10, Tnnt2, Crip2, Nme2, Uqcrb, Mid1ip1, Sdha, Mybpc3, S100a1, Sdhc, Hspd1, Acat1,
Hacd1, Cmya5, Dynll2, Ldhb, Atp5f1e, Ndufb9, Abcd3, Myl7, Ndufb4, Mpc2, Fxyd1, Gpx3, Cox6a2, Cs, Tecr, Dlat, Atp5pd, Atp5f1d, Hspb7, Rpl3l, Ndufa6, Idh3g, Cd36, Pdk2, Idh3a,
Ank, Inpp5a, Ndufv1, Hbb-b1, Sdhd, Ryr2, Cox8b, Scd1, Vdac1, Gpx4, Ndufs2, Gsn, Ndrg2, Grb14, Myl4, Acadm, 6720475J19Rik, Tle5, Eci1, Bsg, Myl3, Tuba4a, Vegfb, Etfa, Prdx3,
Pxmp2, Fam174b, Ndufs8, Myoz2, Ndufs1, Hrc, Coxfa4, Itgb1bp2, Slc2a4, Nnt, Ndufc1, Chchd10, Hspb1, Gstm1, Sln, Stard7, Acta1, Pde4dip, Amd1, Cyc1, Ttn, Cfd, Pgam2, Ndufb3, Sdhaf4,
Palld, Dusp1, Trp53inp2, Atp5pb, Atp5mf, Uba52, Polr2m, Fasn, Atp5mc3, Ephx2, Slc16a1, Dgat2, Casq2, Tcap, Gatd3a, Acsl1, Uqcrc2, Fdx1, Fhod3, Cox5b, Ndufa3, Pdhb, Echs1, Ndufa7, Aldoa,
Atp5pf, Ca14, Gpcpd1, Micos10, Mgp, Pln, Uqcrh, Atp5f1a, Adipoq, Nipsnap2, Ndufs3, Fhl1, Ndufs5, Slc25a11, Atp5po, Pink1, Decr1, Cox6b1, Ldb3, Frmd5, Pfkm, Ndufc2, Myl2, Etfdh, Gm16374,
Igkj1, Phyh, Mgst3, Ndufa8, Atp5me, Map1lc3a, Mtfp1, Uqcrfs1, Coq9, Pam, Rgs5, Fabp3, Hadha, Eno3, Nudt4, Cox7a2, Bpifa1, Acadl, Ndufb11, Ndufv2, Tmod1, Ndufa5, Uqcr11, Iscu, Ndufa10,
Ndufv3, Nppa, Atp2a2, Ndufa1, Tspan3, Myzap, Timm23, Actc1, Etfb, Rbm38, Sucla2, LOC100505088, Ndufb5, Ndufs6, Ndufs7, Hadh, Chchd2l2, Atp5f1c, Cox4i1, Pdha1, Suclg1, Ech1, Ptgds, Ccng1, Pygm,
Sdhb, Eef1a2, Ndufb7, Ndufb2, Ogdh, Lpl, Gstk1, Tnni3, Csde1, Ndufb8, Ndufa2, Tnnc1, Idh2, Cisd1, Cavin2, G0s2, Acta2, Mdh2, Pygb, Atp5mk, Acadvl, Mb, Sh3bgr, Ca3, Atp5f1b,
Slc25a3, Hadhb, Thrsp, Myh6, Gapdh, Cox7c, Ckm, Smpx, Ndufa13, Egln1, Acot13, Ivd, Ckmt2, Gm4076, Oxct1, Ndufa12, Herpud1, Ndrg4, Uqcrc1, Tpt1, Tuba8, Aqp1, Slc25a4, Gpc1, Got1

Gene set: Trypanosoma cruzi_mouse_Heart_GSE41089_microbe:242
Study: GSE41089
